Screen: Increased/decreased drug resistance in NALM-6, ONC201 (TIC10) 10.0 µM
Species: Homo sapiens
Database: BioGRID ORCS
Description: Genes with a positive RANKS score show increased resistance to ONC201 upon KO, genes with a negative RANKS score show increased sensitivity to ONC201 upon KO
Cells: NALM-6 (Pre-B Acute Lymphoblastic Leukemia Cell Line)
Setup: Drug Exposure, 15 Days, ONC201 (TIC10) 10.0 µM
Phenotype: response to chemicals
Library: Extended Knockout Library (EKO) (CRISPRn, knockout, Cas9)
Format: Pool, positive and negative selection
Genes scored: 19008
Analysis: RANKS
Hit criterion: Score.2 (FDR) < 0.05
Study: Jacques S (2020), PMID 32094149

Hits (23):
- CLPP (caseinolytic mitochondrial matrix peptidase proteolytic subunit): RANKS score 10.9
- MIPEP (mitochondrial intermediate peptidase): RANKS score 6.32
- DARS2 (aspartyl-tRNA synthetase 2, mitochondrial): RANKS score 4.24
- QARS1 (glutaminyl-tRNA synthetase 1): RANKS score 4.1
- YARS1 (tyrosyl-tRNA synthetase 1): RANKS score 3.4
- COX17 (cytochrome c oxidase copper chaperone COX17): RANKS score 3.28
- TELO2 (telomere maintenance 2): RANKS score 3.22
- SUPV3L1 (Suv3 like RNA helicase): RANKS score 3.19
- GFM1 (G elongation factor mitochondrial 1): RANKS score 3.12
- TOMM22 (translocase of outer mitochondrial membrane 22): RANKS score 3.12
- GPN2 (GPN-loop GTPase 2): RANKS score 3.04
- CCT7 (chaperonin containing TCP1 subunit 7): RANKS score 3
- HSD17B10 (hydroxysteroid 17-beta dehydrogenase 10): RANKS score 2.92
- UQCRFS1 (ubiquinol-cytochrome c reductase, Rieske iron-sulfur polypeptide 1): RANKS score 2.75
- TUFM (Tu translation elongation factor, mitochondrial): RANKS score 2.67
- MRPL23 (mitochondrial ribosomal protein L23): RANKS score 2.66
- MTOR (mechanistic target of rapamycin kinase): RANKS score 2.65
- MRPL3 (mitochondrial ribosomal protein L3): RANKS score 2.56
- SRPRA (SRP receptor subunit alpha): RANKS score 2.54
- PRORP (protein only RNase P catalytic subunit): RANKS score 2.53
- HMGXB3 (HMG-box containing 3): RANKS score 2.45
- SEPHS2 (selenophosphate synthetase 2): RANKS score -3.22
- NDC80 (NDC80 kinetochore complex component): RANKS score -4.08
